# BRD-A11007541_B4313_VCAP_24.0_h_10.0_um

Organism: Homo sapiens
Source: Harmonizome dataset LINCS L1000 CMAP Signatures of Differentially Expressed Genes for Small Molecules
Set type: small molecule perturbation
Association: gene-small molecule associations by differential expression of gene following small molecule perturbation
Measurement: gene expression by L1000 assay

Increased expression (163):
DNAJB9, ADM, GABARAPL1, HSPD1, KLF10, AKR1C2, MT1M, NAMPT, TENT5A, KRT7, KRT18, ME1, RHOF, DUSP1, TM4SF1, KRT16, LGALS8, GSTP1, CXCL13, HSPA1A, HMOX1, ABHD3, NQO1, KLHL24, TAGLN2,
LRP10, TXNRD1, AQP3, 1060P11.3, DUSP5, SPRR3, LITAF, MDFIC, RAD23B, UPP1, INHBA, GPRC5A, ISG20, FOSB, HSP90AA1, ZNF274, CD55, SPRR1B, PPP1R15A, BTG2, FABP5, HERPUD1, JUN, MFAP5, TIMP3,
AMIGO2, SQSTM1, LMNA, GNAS, ZFP36, CHI3L2, CBR3, IER5, UCHL1, SLC31A2, DDIT4, IRS2, SLC3A2, AKR1C3, CRYAB, ID3, RPL38, DNAJB1, MAFF, ATF3, CDKN1A, PIR, KRT6B, IER2, AKR1C1,
HSPA6, SERPINH1, RGS16, FGF2, RIOK3, FTH1, HSPB8, TSPAN7, CEMIP2, JMJD6, JUNB, IL6R, IRF8, NR4A2, RND1, GPX2, EPAS1, PALLD, MIR22HG, GRN, RCAN1, BAMBI, CRY1, SOX4, LYPD3,
SAT1, GADD45B, FOXO3, FOSL1, PLIN2, ATF4, TUBB2A, ABHD4, IGFBP3, DDIT3, PERP, MLLT11, ARPC1B, KLF4, KRT6A, PRSS23, UGDH, CLTB, AKR1B10, SERPINB5, ARHGEF2, BAG3, ANXA1, SLC7A11, RNMT,
ALDH3A1, CTSL, LRRC15, AKR1B1, MAP1LC3B, CXCL8, TLE1, ATP1B1, S100A10, TUFT1, NRCAM, MCL1, HSPH1, SFN, CDC42SE1, GCLC, RIT1, KRT14, C1S, BTG1, CD24, G6PD, DNAJB2, GADD45A, HEY1,
STK17A, DSP, KLF2, GCLM, RGS2, PLPP3, CBR1, MMP1, KRT17, LIMCH1, ANKRD10, PI3, NUPR1

Decreased expression (49):
ABCC4, ADD3, AKAP1, AKAP11, ALDH18A1, B3GNT1, CA12, CDK1, CFB, CPOX, CSE1L, DDHD2, DHCR24, DHFR, DUT, EREG, ERLIN1, ESR1, FGFR3, GINS1, GUCY1A1, HELLS, HP, IFIT1, KAZN,
KIF20A, LGALS3BP, MAD2L1, MYC, NOP56, NPY, NR2F2, NUP62, OXCT1, PCNA, PCYOX1L, PDZRN3, PLAAT4, PRKDC, PTGS1, RRM2, SKP2, SLC35E2B, SORL1, SRSF1, STEAP1, TIMM9, TNS3, TOP2A
